PKIB
Homo sapiens, Harmonizome dataset LINCS L1000 CMAP CRISPR Knockout Consensus Signatures

protein kinase (cAMP-dependent, catalytic) inhibitor beta. This gene encodes a member of the cAMP-dependent protein kinase inhibitor family. The encoded protein may play a role in the protein kinase A (PKA) pathway by interacting with the catalytic subunit of PKA, and overexpression of this gene may play a role in prostate cancer. Alternatively spliced transcript variants encoding multiple isoforms have been observed for this gene. [provided by RefSeq, Jul 2012] (NCBI Entrez Gene Database, 5570)

Link: https://ncbi.nlm.nih.gov/gene/5570
Set type: gene perturbation
Association: gene-gene associations by differential expression of gene A following perturbation of gene B
Measurement: gene expression by L1000 assay

Increased expression (249):
BBOX1, DKK1, LCN2, GATM, LTF, CASP10, ADD3, IFITM2, GABRP, CHP1, PDCD4, PDZK1IP1, VTCN1, HOXC6, MAOB, DIPK1A, VNN1, PROM1, BAMBI, FXYD2, SELL, SERPINA3, OAT, KYNU, RCAN1,
XIC, CA12, KRT14, PITX3, FST, BICC1, DEFB1, KLK5, ALDOB, FABP7, SPINK1, F3, KCNJ16, KLK10, ENPP2, TM4SF4, IVNS1ABP, XPO7, CDKN1B, PPP1R3C, AQP3, TTR, S100A12, CDC42, KLK6,
NID2, H1-2, COL9A3, SIRT3, KCNJ15, CXCL5, KRT5, KRAS, PPBP, FOLR1, LAMB1, IFITM1, FOXC1, KLF10, SLC17A3, ALCAM, TCN1, PRKCA, NUSAP1, S100A7, ENO1, GSTM3, SLC47A1, CLTB, ACTA2,
MAMLD1, ID4, JPT1, PBLD, PLK1, SERPINB2, EREG, CDA, FGFR3, TMEM176A, LPIN1, CYP1B1, SLC25A13, SRC, SLC66A2, H2AC6, CRYAB, SCRG1, CLC, PDZD8, KLF2, DPYD, CDCA4, SMC1A, FTO,
ADGRG6, AGT, BPGM, CTSZ, ANXA6, TM4SF1, TAF10, GATAD2A, ANP32B, SERPINE2, ALB, CPS1, CNOT4, APOB, EEIG1, CFH, ZBTB43, C1GALT1, SPHK1, PDZK1, PPA1, IFIT3, TFPI, CLDN10, CTSG,
HMGCS1, ASPA, GPX7, LAPTM4B, TENT5C, ARG1, HOXC10, DUOX2, SERPINA1, MMP7, AHSG, BHMT, HERC5, PIM1, FAM171A1, PI3, MGAM, EIF5, RGS4, ID3, PSTPIP2, MAP2K3, PRG2, COL17A1, IGLL1,
C6, CHPT1, KIF1B, MAL, DYNC1I1, DPEP1, KLHL21, CHST15, ACE2, SLC1A1, PPIF, FSCN1, ALDH8A1, SLC27A2, PLSCR1, SORBS2, PEG3, DNM1L, AZIN1, F12, IFI44, SLC17A1, PRSS21, CDC27, YWHAE,
SLPI, A1CF, INAVA, PLIN3, ANXA10, ERVMER34-1, QPRT, CXCL12, LY75, PF4, ISG15, TM2D3, IFIT1, MIA, GALNT14, STAT3, BTF3P11, UBR7, BRD8, NPM3, EIF4EBP2, PRTN3, SLC22A4, MST1, HAL,
VTI1B, LDHA, GBA3, SLC7A11, CUBN, USP48, DYRK3, PRKCQ, HERC6, CFI, BMAL2, REG1A, GSTA1, IGFBP1, HSD17B2, TMEM140, EFHD1, FNDC3B, SLC7A9, AKIRIN1, SDC2, CCDC85B, H2BC12, CDH2, COPS2,
BPI, RHOBTB3, SAR1A, PELI2, GLDC, IGFBP6, UBE2E1, OAZ2, CYP2C18, CCNF, SELPLG, OSBPL9, APOA1, MTTP, IL2RG, PRR7, DOCK10, DNAJC6, C9orf78, GLYAT, CTSK, GMDS, FGB, CAPN3

Decreased expression (249):
RPS4Y1, FXYD3, SLC38A1, TXNDC9, PCNA, CEACAM6, CADM1, TCIM, TOX3, DNAJA3, ANOS1, CXCL9, SEMA3C, LIMCH1, DES, HOPX, PTGIS, IRS2, ACKR3, IRF8, FABP4, CD9, HPGD, KRT18, FBLN1,
WSB1, CD55, PCP4, KDM5D, PLCB4, CXCL13, AGR2, SCGB1A1, FZD5, FZD6, TSPAN13, SFTPA2, HLA-DMB, SCNN1A, CD46, RPS6KA2, STK10, RARRES2, SFTPB, IDH3B, NEFH, LMO3, BCHE, GALNT7, MEF2C,
ADH1B, C1QA, PLD3, COLEC12, ABHD4, STK39, IDO1, PLN, DST, ACADVL, NRN1, SPRY1, TGM2, LRIG1, MLPH, CXADR, POSTN, OSBPL10, TMEM230, ITPR1, GABRE, MSMB, CADPS2, ABCG1, HBB,
TFF3, MS4A6A, EGFL6, CACNA2D2, KCNK3, TLE2, SFTPD, AZGP1, NIT1, TLE5, DSP, MFAP5, NFE2L3, SOX11, SLIT2, CEACAM5, GINS1, APOC1, TPSAB1, ITGA3, MMP2, POLDIP2, CCL4, ANKS1A, GMCL1,
PAN2, ALOX15B, DKK3, AOC3, CYP4B1, SPTBN1, BANK1, CPE, SPARCL1, TSPAN7, CTSC, CHRDL1, THBS4, AMIGO2, RUFY2, RBCK1, CD52, BTBD3, C3, LY86, MT1M, MCF2L, PTPRN2, PSMD10, GPC3,
TBC1D31, GSTT1, ZFPM2, FOXF1, ADAMTSL3, CXCL11, CELSR1, PLA2G2A, MAVS, BIK, SLC25A46, HSPB8, CRNKL1, APLP2, ADGRF5, EIF2AK3, SEC23B, SPRY2, COL4A5, CDH5, DACH1, SAMM50, TNFSF4, WARS1, RABEP2,
RPL10, MYO6, TMPRSS4, EIF1AY, MN1, PTPRM, KANK2, SHC1, NPIPB3, SMARCC2, CXCR4, AP1S2, OGDH, CCNB1, YIPF6, DPT, ADIRF, CLIC5, ABCA3, CITED2, HDHD5, PYGB, SORBS1, HLA-DPA1, MPDZ,
CIAO1, MPPED2, TBX3, FILIP1L, STX4, HSPE1, FGF13, TIA1, ADIPOQ, CLDN3, HSD17B6, CLEC2B, ENOPH1, LYZ, SYBU, KRT8, ADGRL2, FBXO21, NBL1, SH3BGRL, ZNF91, LUM, AUTS2, KLK2, GZMA,
ALDH1A3, MICAL1, NDNF, UXT, TRIO, LGR5, TMEM131, SULF1, NSFL1C, CCNA2, PCMTD2, IDH1, PRELID3B, BLTP2, TRIB2, KLF4, NRXN3, MEG3, MS4A1, GJA1, TSC2, MYH11, MFAP4, KCNK12, ASPH,
TCF4, RAB38, CSNK1E, ZNF589, SPG7, CMAHP, ARNT2, NINL, TMEM100, MACF1, ATP1A2, ZFHX3, CD69, KLK3, ALOX5, SLC23A2, SFTPC, CUX1, GDI1, SPRY4, TLN1, RIN2, RFC5, SLCO4A1
